Organism: Homo sapiens
Source: Harmonizome dataset LINCS L1000 CMAP CRISPR Knockout Consensus Signatures
Set type: gene perturbation
Association: gene-gene associations by differential expression of gene A following perturbation of gene B
Measurement: gene expression by L1000 assay

Increased expression (250):
ISG15, MX1, IFI6, IFIT1, IFI27, HERC6, XIC, UBE2L6, IFI44L, CXCL1, OAS2, BST2, SLC7A5, MEF2C, IFIT3, NEFH, LAMP3, WARS1, CHAC1, CHP1, TNFRSF10B, VEGFA, DDX60, EGR1, IRF9,
XAF1, FOSB, HSPA1A, RTN2, KRT14, NVL, RSAD2, CRABP1, OAS1, MUC2, TRIB3, PSMB8, OAS3, JUNB, TFPI2, USP18, IRF7, SLC3A2, IFI44, MX2, PRAME, OLFML2A, YARS1, IFIH1, RIGI,
KLHL24, DDIT3, PAK1, HERC5, PPP1R15A, TAC1, BMP2, CKM, BRD4, SPOCK1, LY6E, TCTA, SP110, LGALS3BP, OASL, APOD, SELE, CNPY3, SLC26A3, CDKN1A, ATF3, AKAP8L, FIS1, EDNRB, CHMP4A,
HSPH1, HBEGF, MLPH, FXR1, NXN, JUP, TNNC1, UPP1, PACSIN2, SRC, ATF4, GPRC5A, BCL3, KIAA0930, IGFBP6, IFI35, PSMB9, GADD45A, SVIL, BASP1, RCAN1, EFNB2, DEGS1, PBX3, GTPBP2,
STAT6, CTH, PHLDA2, NEAT1, JMJD6, RND3, TTN, MYBPC1, PARP12, PUM3, PLK2, AGRN, P3H2, MCAM, TBX3, PLXND1, STAT1, KCNN2, AMOTL2, UBR4, OFD1, RHBDF1, MBOAT7, REG1B, INSL3,
CRABP2, NR4A1, SLC12A2, HNRNPA1, ITGB3, ITGA3, SPINK4, KDM5A, RNF167, NAV2, PMM2, HSPB8, PYCARD, INTS6, FKBP11, HDAC9, RAPGEF2, IFI16, IRS2, TLK2, IER5, GARS1, ZMYM2, CDH17, ZRSR2,
SPAG9, LUC7L3, HSPG2, RBCK1, AKR1B1, MARS1, GABARAPL1, LONP1, VASP, PLXNB2, SLC75A1, TRIM22, CEBPG, NES, TGFBI, CXCL13, IFIT5, LGALS1, KRT81, USP25, CENPE, ECM1, GRN, ZNF589, FBN2,
PLXNA1, SLC7A1, GABBR1, IFIT2, SLC4A2, WSB1, PFKM, IFRD1, GSTP1, KLF4, MYH9, ATF7IP, MDK, CASQ2, CLCA1, YBX3, CELF2, HMG20B, POLR1D, ENO3, SCD5, BSG, MCM2, SP100, MYL11,
INPP4B, LMNA, HMOX1, DDX3X, TIPARP, ACTA1, ALX1, LGALS9, MICAL1, SARS1, FLRT3, BAZ2A, TES, PLXNA2, CNTN1, SHFL, ARHGEF2, GBP1, KLK10, SP2, FLT1, TIMM22, ZFP36, ATP6V0D1, SPATA20,
SIK1, KDR, UBAP2, TFIP11, CNTNAP2, CTBP2, PARP8, KLF6, JCHAIN, GSK3B, CYP2B6, GPX1, PLD3, DES, KRT6A, AVPI1, EPS15L1, SQSTM1, FBXW12, ZEB2, CCNB1IP1, RYR1, SLC25A6, GSDME, UFM1

Decreased expression (250):
TMT1A, CP, LYZ, LTF, CRISP3, ID4, IGFBP5, POLR2D, FABP7, CXCL12, GLUL, TFPI, CLU, GATM, CLDN10, SORL1, PCNA, UGT2B28, FGG, SELENOP, SLPI, F3, HOPX, ITM2A, CPVL,
CHI3L1, C1S, LOXL1, FGFR3, PEG3, AK4, CASP10, SCD, TMEM45A, GSTM3, TYMS, DYNLT1, AGT, C1R, SCRG1, EPCAM, PURA, RPA3, NHERF1, ABCD3, ARID4A, HS3ST1, TSPAN8, MDFIC, CPE,
AMDHD2, GCA, GAS1, F5, GMDS, PEX3, CFI, COL3A1, SKIC8, VCAM1, C7, RASGRP1, CRYZ, RAB4A, PRKD3, SERPINA1, CEACAM6, DEFB1, SERPINE2, PCYOX1, ALB, HSD11B1, SERPINF1, KRT19, HS2ST1,
ASPH, AHSG, DCPH1, HLTF, TM4SF1, BEX1, AQP1, TCN1, ENPP1, HBB, PCOLCE2, THBS2, PITX3, IMPA2, SERPINA5, AKR1C3, DHCR24, FGB, SKAP2, ARG1, LY96, ADD3, DCN, NR2F1, DHRS2,
ST6GAL1, YWHAB, ALDH18A1, CFD, TRAM1, DKK1, GGH, COMP, KDELR3, ID2, NDUFV2, ACAT2, MREG, RPS4Y1, CHST15, RAB25, ACYP2, HP, COL1A2, UAP1, ALOX5, CDKN2C, AMBP, ASF1A, MMP7,
RIDA, CA2, CSTA, PCLAF, CYP2E1, G0S2, SMPDL3A, PER3, COL6A3, KRCC1, PLSCR4, PDCD2, RARRES1, IL1R1, USP46, S100A9, AHI1, FBLN5, BHLHE41, PLBD1, BBOX1, CYB5A, CMTM6, VCAN, CRIP2,
SLC24A3, LEPR, NPY1R, SOCS5, C1RL, ASH2L, PSRC1, B3GALNT1, PTGIS, TLCD3A, ANXA6, KRT15, NDUFB6, COL11A1, TSPAN5, S100A8, PDZK1, MOCS2, THYN1, ELN, HEBP2, MGST3, CLEC7A, DEFA4, AFP,
SLC2A10, EPAS1, CEBPA, ACTA2, SOD2, PRMT2, PEX2, EIF5, ARB2A, SORD, DIRAS3, CPD, SEPHS1, TAGLN, SGPP1, SLC38A6, SLC37A4, TFDP1, DHCR7, NME5, CRIP1, CFH, SLC1A3, BBOF1, S100P,
LSM3, LMBRD1, HMGCS2, IQGAP2, LTA4H, ICMT, VBP1, CETN2, MS4A4A, NPL, FOXC1, PAH, TSPAN6, SLC9D1, ATP6V0E2, TMEM176B, ABHD6, POLE2, DNAJC12, RARRES2, SLC31A2, HACD3, PRC1, SPARCL1, TWSG1,
ITGBL1, UBE2E3, SUB1, BGN, COMMD10, UBL4A, BICC1, SF3B5, APOH, PLPBP, CHKB, ARPC5, CLEC5A, MARCKS, FPR1, RNASET2, ORM1, MAFB, RNF14, PDGFRA, ANKRD46, GPX2, MECOM, DIXDC1, HPD

Set: PELI1
pellino E3 ubiquitin protein ligase 1.  (NCBI Entrez Gene Database, 57162)
Link: https://ncbi.nlm.nih.gov/gene/57162
